# NLGN2

Organism: Homo sapiens
Source: CM4AI KOLF21J CRISPRi Gene Perturbation Atlas, Harmonizome

Up-regulated genes (247):
ABCC9 ACKR2 ACP3 ACTL8 ADAMTS18 ADAMTSL2 ADGRD1 ADH4 ADM5 AGTR1 ALDOA ANGPTL3 ANKRD36B ANXA2R AP3M2 APLNR AQP1 AQP3 ARGFX ARHGAP23 ARL13A ARMCX5 ASCL3 ASXL3 ATXN7L2
AZGP1 B3GNT9 B9D1 BCL2L15 BECN1 BHLHA15 BICRAL BTBD19 C11orf16 C15orf62 C1orf105 C22orf31 C5orf47 C8orf74 CACNG3 CARD6 CARNMT1 CATSPERT CCDC152 CCL1 CD177 CD5 CDR2 CECR2 CFAP91
CFHR3 CHIT1 CIITA CIMAP1C CIMIP2C CLCA4 CLDN16 CMTM2 COA7 COL20A1 COX8C COXFA4L3 CPED1 CRLF2 CSTA CYBB CYP2A6 CYSLTR1 CYTH1 DDX3X DGKQ DLEC1 DNAI7 DPPA3 DUSP29
EBF1 ECM1 ENTPD3 EP300 EPN3 ERICH5 ESPNL ETV2 F7 FABP4 FAM78B FAM81A FLNC FMO2 FNDC8 FOXK1 FXYD3 G3BP2 GABBR2 GDF5 GFRAL GJA3 GLT6D1 GNAQ GPC4
GPR151 GPR26 GPRC5A GREM1 GREP1 HAS1 HBE1 HHEX HIC1 HIGD1C HLA-DMB HMGN1 HNRNPA3 HNRNPH3 HSPA6 HTR4 IFIT1B IHO1 IL17REL IL1R1 INPP5J INSYN2A IRAG2 ITGA11 ITIH2
IZUMO4 KCND1 KCNQ2 KIF23 KLHL11 KNDC1 LCN2 LEAP2 LHX2 LIN28B LIN9 LPA LTB LYZL6 MAPK10 MEIG1 MESP1 MIP MISP MPL MSH3 MTCL3 MYOM1 MYZAP NDUFAF8
NDUFS8 NPIPA8 NRN1 NRROS NUDC NUFIP2 NUTM2D NXN OPRK1 OR2K2 OR6J1 OS9 OVCH2 OXT P2RX2 P3H1 PARP10 PCDHB9 PHLDB3 PHOSPHO2-KLHL23 PLAAT2 PLGLB1 POU2AF1 PRSS51 PSG8
PSORS1C1 PTCRA PTH PTPRM PXDC1 QNG1 RAB1A RAB36 RBM6 RHEX RHOJ RLIM RNF14 RSPO3 RTP3 RUFY4 SACK1B SFTPD SHD SHF SHOX2 SLC12A3 SLC2A5 SLC39A12 SLC5A1
SMC2 SMIM14 SMIM34 SMPD3 SOS1 SSTR1 SSUH2 ST6GALNAC1 STARD6 TAL1 TBC1D1 TCEA3 TECR TEX101 TIAM2 TLL2 TMEM130 TMEM139 TMEM184A TMEM198 TMEM212 TMEM213 TMEM275 TMIGD2 TMPRSS11F
TMPRSS12 TNFSF12 TNRC6A TOX2 TRAPPC11 TRIM55 TSPAN19 TTBK1 TTC9B TUBB1 TWIST1 ULBP3 USP25 WDR87 WFDC8 WTAP ZCCHC12 ZNF43 ZNF648 ZNF667 ZNHIT1 ZNRF3
